Organism: Homo sapiens
Source: Enrichr library LINCS L1000 Chem Pert
Set type: genes differentially expressed after treatment with a drug or compound
Resource: https://clue.io/

Up-regulated or higher (120):
A2M ABCC3 ABCG1 ABLIM3 ADAM28 ADIRF AMIGO2 APOD ASPN ATM BNIP3L BTG1 CAPG CBLB CCNG2 CD52 CES1 CIRBP COL10A1 CRIP1 CST1 CTSB DARS1 DDX3Y DKK3
DNAJB2 DOCK9 DPYSL3 EAPP EFEMP2 EFNA1 EIF1AY EPAS1 FABP4 FAR2 FBXW4 FCGBP FGFR4 FN1 GAS6 GPC4 GSN H2AC6 HBP1 HMGA2 HPGD IDS IFITM1 IGBP1 IGFBP3
IGFBP7 IRS1 ISG20 ITGA3 ITGAV ITGBL1 KDM5D KLHL21 KLHL24 KRT19 KYNU LDOC1 LTBP1 LXN MAFF MAGEA3 MAN2A1 MET MICAL2 MME MXRA5 MYL9 NMRK1 NOP53 NPIPB3
NT5E PAPSS2 PARVA PDLIM1 PECAM1 PGLS POSTN PRAF2 PTK2B PXDC1 R3HDM4 RBKS RGCC RGS1 RGS10 RPS4Y1 RPS6KA2 SAT1 SEMA4C SERPINF1 SLC14A1 SLC35A3 SLC67A1 SLCO2A1 SOX9
SPATA20 SPOCK1 SRGN STC1 STXBP1 SULF1 TCIM TFPI TGM2 TLE2 TM4SF1 TMC5 TPP1 TSC22D3 VWA5A WDR45 YPEL5 ZBTB16 ZC2HC1A ZNF91

Down-regulated or lower (125):
NCAPG2, POP5, TMEM106C, SMC1A, UBE2S, CDC25A, PFKM, DDIT4, GALNT3, LTF, CKS1B, DTL, MRPS12, CEP55, POLE2, DBF4, SKP2, PRSS2, KIF18B, GCH1, KIF14, TACC3, DSCC1, KLK5, CENPA,
AURKA, CDKN3, NPTX2, ANP32E, PPIF, ELP1, GAL, PTTG1, SNX10, STMN1, CENPN, SLC7A1, CRISP3, TK1, KPNA2, PRPS1, CCND2, GINS2, MYBL2, LBR, CCNA2, RACGAP1, ASF1B, BDH1, NEK2,
VLDLR, ZWINT, LMNB1, PSAT1, CDCA3, RFC3, PCLAF, HSPA14, PARP2, MCM3, LIG1, TCN1, KAZN, YKT6, NCAPG, SACS, CENPU, DDX39A, PCNA, MCM4, DHFR, SHCBP1, VRK1, ASNS, WT1,
CCT5, MCM6, DLGAP5, IFRD2, CDK1, NUP107, NOP56, IARS1, TMPO, CKS2, TOP2A, SCARB1, PRC1, KIF20A, MAD2L1, CDC7, PHB1, MELK, SUB1, SNRPB, PLK1, MYCBP, FEN1, PHGDH, SLPI,
RFC2, EXO1, TYMS, ATAD2, CCNB1, MCAM, TUBG1, IGFBP2, CDC6, FOXM1, TRIP13, GINS1, RRM2, SPDL1, ADI1, MCM10, POLR3G, RFC5, SMC4, BIRC5, PBK, CSE1L, NPY, LRRC59, RANBP1

Gene list: LJP005 MCF10A 24H-NVP-BEZ235-0.04
